Set: PRKACA knockdown 96h PC3
Species: Homo sapiens
Database: Enrichr library L1000 Kinase and GPCR Perturbations
Set type: genes differentially expressed after knockdown, knockout, mutation or overexpression of the named gene
Resource: https://clue.io/

Up-regulated or higher (300):
CFAP74, DMP1, UBAP2L, FOXO4, ADCY9, RPA4, SLC66A3, DCC, MASP1, GYPE, ART4, ABHD6, TRIM10, DLX6, ZNF280A, KCNA1, KIR3DL1, RPS16, SLC3A2, MYO7B, L3MBTL1, PSG1, PPFIA3, S1PR2, CCDC28B,
CCDC30, GPR31, AVP, SLC6A13, LIM2, SQSTM1, ZSCAN32, UBC, LRCH1, TNKS, ATXN8OS, IFIH1, AFAP1, EDA, PLA2R1, DAB1, LUZP4, ZNF337, ATAD2B, KCNAB3, GRM4, CASP9, JTB, OR11A1, ZNF287,
CRYGA, PLOD3, ADISSP, ARID3B, NR2F6, PCDHGC3, ZNF235, PLEKHA8P1, INPPL1, MC3R, TMPRSS5, GRIA1, JAKMIP2, ARVCF, MICOS10P1, SLC30A3, PHF20L1, ID2B, TLE6, CYP19A1, NCOA2, PCDH1, KCNA4, SEC14L3, TAAR2,
NT5M, DIAPH2-AS1, OR1D2, LOC79999, KLHL35, PAX7, CHST8, ARHGEF12, GBX1, RBM22, OR10H3, WASF3, DRD5, TRIM48, SARDH, KIAA1614, LSS, VWA7, SH3TC2, ZNF500, PSG11, C1orf116, KRT38, TP53AIP1, ZFP64,
TCP10L, USP7, TRAF2, NR1H2, KCNJ4, ARHGAP33, FMO6P, INSRR, HAO1, NKAIN1, BAZ2A, REN, VSX1, FSTL4, ADARB2, SAP30L, POU6F1, TCOF1, TMEM143, RAI1, JCHAIN, CCDC71, MYT1, ADRB3, AP3B2,
ENTPD7, GNAT2, OLIG2, NACA4P, FLJ20712, PDE4DIP, LOC730227, EPB41L4A-DT, BPNT1, IKZF4, DHX35, CASR, ESR2, CNNM2, PIWIL2, LCAT, DLGAP2, ZNF154, FLJ11710, WSCD2, EPHA5, NEUROD6, RND2, LOC440792, CNOT4,
SLC52A1, FOXL1, SYT12, WNT6, WNT3, PRDM10, PVT1, MPP3, LOC729164, TCF20, MGAT5, COLEC10, GGTLC2, ALPG, WRNIP1, CELF1, HPCAL4, LOC100288594, NUDT7, POM121L2, OR6A2, TEX15, OPRD1, TAF5, PROZ,
RIT2, TREH, MMP19, EZH1, ZNF335, JMJD6, BRSK2, GALR1, MMP20, TBC1D30, ST3GAL5, IL19, RBBP9, KIR2DL1, GPR63, RSAD2, SMAD9, LARGE1, AP5Z1, P2RY4, MUC3A, KDM5A, ZNF221, ACOX1, DIO3,
FOXH1, EIF4EBP1, KCNJ10, MIER2, KIF24, APC2, GOLGA8G, BLCAP, CCKAR, ATF5, GRIA4, SLC2A9, HERC6, LINC01558, ATP1B4, WDTC1, ZNF324, ARSF, AFF1, CHRNE, GNG13, BTNL2, KCNMB3, FBXO42, OR7C2,
LOC100131510, HAND2, LMO7, ACHE, PRKAB2, PLLP, GRIK2, ARHGEF38, ZMIZ2, TRBC2, OR2J3, KRT19P2, LINC00474, TAPBP, GCK, CACNA1I, PPBPP2, DHX58, NEURL1, DOCK6, QPCTL, FGF23, ADGRB3, ELF2, PPP2R5B,
YWHAH-AS1, UST, PLXNB2, DAXX, PHLDB1, ASCL3, TAF4, GCKR, ADRB1, CRYBB3, SERPINA4, TAP2, ADAR, GPR157, EMX1, NPHP4, DOCK9, GRIN2C, SSX7, RFX3, MR1, APBB2, SAFB2, DCLK2, TNFRSF13B,
MTO1, CPS1-IT1, ZP2, CDK17, AGFG2, RPL34, PACC1, HECW1, CHRNA6, CBLB, RNF8, CLEC16A, IGSF9B, INKA2, RNF44, LCP1, CSNK1G1, VPS13D, NEUROG3, LOC100131532, ATAT1, SLC37A1, TFE3, CUL3, ADAM23

Down-regulated or lower (300):
ABCD4, ABCF2, ACRV1, ACSBG2, ACTL7B, ADAM2, ADAM3A, ADAM5, ADAMTS13, AGRP, AMELX, ANKMY1, ANKRD7, APH1B, ARR3, ARSD, ATF7, ATP2B3, ATXN3, BCO1, BCORL1, BHMT2, BMP8B, BTG4, C10orf95,
C2orf72, CAPN11, CATSPERG, CCDC181, CCDC25, CCDC70, CCDC85B, CCDC93, CCNT2, CD28, CDKN2D, CEP152, CFAP43, CHD9, CHMP2B, CHRNA4, COL19A1, COQ9, COX15, COX4I1, CREB1, CRYBG1, CSN2, CYLC1, CYLC2,
CYP2A7P1, CYP2U1, CYSLTR1, DDR1-DT, DDX19A, DDX28, DDX4, DENND5B, DEPDC1, DHX38, DHX57, DLX4, DNAI2, DNM1L, DRC11, DTWD1, DUS2, DYRK1B, DZIP3, EBF2, EEF1A1, EEF1AKMT2, EEF1G, EEF2KMT, EFCAB6,
EIF5, ELAC1, ELP6, ESS2, ETFB, EWSR1, EXOG, EXOSC1, FABP5, FAM204A, FAM86C1P, FANCI, FARS2, FASTKD2, FBXO24, FGF6, FLJ13224, FN3K, FNDC8, FNTB, FOSL1, FSHR, GAD2, GATB, GDNF,
GJA8, GK2, GLB1, GLB1L, GLRA3, GPN2, GPR135, GPS1, GRIN2B, GSG1, GSTT4, GVINP1, H2AC16, H2AP, H3C1, H4C13, HDAC6, HLA-DRB4, HNRNPA3P1, HPRT1, HS2ST1, HS3ST3B1, HSBP1, HTR1E, HTR7P1,
ICMT, IFT54, IFT74, IL17A, IL21, IL4, IL5RA, INVS, IPO8, IREB2, IRGC, ITFG2, ITGB1, KARS1, KATNB1, KCNH1, KCTD2, KDM4D, KIF25-AS1, KLF12, KLF8, KMT2D, KRT35, KRTAP5-9, LATS1,
LDHAL6B, LGALS13, LINC00837, LOC100287483, LOC100287590, LOC100506571, LOC57399, LOC646934, LRIT1, LRRC41, LRRC75B, MAK, MCF2, MCM3, MCPH1, MIS12, MRTO4, MSH3, MT1F, MYF6, NAA11, NACA2, NDUFA10, NDUFAF5, NDUFAF7,
NF2, NIN, NIPSNAP1, NOL10, NOL12, OBSCN, ODF1, OLAH, OR2H2, P2RX2, PARP1, PBOV1, PCNA, PCYT1B, PDE12, PDHA2, PES1, PGK2, PKNOX2, POLL, POLR2C, POM121L9P, POU6F2, PPARD, PPARG,
PPIA, PPP1R2C, PRAMEF11, PRKACA, PRKN, PRM1, PRM2, PRMT2, PRPS1L1, PRR3, PSMD5, RAB3D, RBMXL2, RBMY2FP, RFPL3S, RGSL1, RHO, RNF32, RPGRIP1, RPGRIP1L, RPL23A, RPL23AP53, RPL24, RPL32, RPS18,
RPS3, RRP1B, RRP8, RS1, SBNO1, SCN10A, SETD4, SF3B3, SHCBP1L, SLC19A1, SLC25A31, SLC30A10, SLC35B1, SLC35F6, SLC4A10, SLC6A11, SMG7-AS1, SNX29P2, SOCS7, SOX1, SPATA1, SPATA31C2, STAMBPL1, STARD8, SUCLG2,
SUPT6H, SUZ12, TAPT1, TBX6, TCF25, TCP11, TEDAR, TEX12, TEX28, THAP7, THOC5, THUMPD1, TIGD6, TLR6, TLX2, TMEM214, TNFRSF10C, TNP1, TNP2, TRAM2, TRBV10-2, TRPC7, TSBP1, TSC22D2, TSR3,
TSSK1B, TSSK2, TTTY2, TUBGCP2, TUBGCP5, UBE2C, UBQLN3, UCP3, USH2A, USP39, UTP18, VN1R1, WDR33, XYLB, YY2, ZC2HC1C, ZMYM5, ZMYND10, ZNF214, ZNF343, ZNF493, ZNF614, ZNF701, ZPBP, ZSCAN12
